# PP2

Organism: Homo sapiens
Source: Harmonizome dataset DeepCoverMOA Drug Mechanisms of Action
Set type: drug perturbation
Association: gene-small molecule associations by differential expression of gene following small molecule perturbation
Measurement: protein expression by mass spectrometry

High expression (99):
FGFBP1 SENP7 CEMIP DCLRE1C CAPN6 ERBB3 CYP24A1 FAM199X TBX3 CD55 TFPI NR4A1 NRIP1 GRB7 PDCD4 DUSP4 ADAMTS7 PLA2G6 UNKL MINDY2 ALDH3B1 RREB1 NR3C1 HAS3 RNF26
SYTL3 ADGRF1 REPS2 PTPRD PDLIM5 MEGF6 VPS37C LIMCH1 HOXB8 DENND5B SERPINE2 CR2 FOXC1 BMP4 LTBP3 IL27RA SEMA4G PSMB10 SREBF2 VPS13B LAMB1 MROH6 MCTP2 NEIL1 MINDY4
TMEM87B PWWP3A PMS1 RBL2 IFIT1 IFIT3 PPP2R3A ALS2CL SEMA3A COQ8A PBXIP1 GCAT DENND5A DHRS3 ARG2 VGF AMZ2 IFT70B PCMTD2 CLDN3 ADD3 ZFYVE27 KLF5 LDHD OTX1
DHRS1 THSD4 DUSP22 ALK GNB5 CCDC170 TMC4 RALGPS2 PLEKHB1 TCF7 MORC4 CTNND2 TMEM179B SKI R3HDM2 TNFRSF6B FOXO1 EPS8 MLPH GNPAT PHC1 MIER3 MAP3K6 DENND3

Low expression (99):
- ALPK3 (alpha kinase 3)
- GREB1 (growth regulating estrogen receptor binding 1)
- C5orf24 (chromosome 5 open reading frame 24)
- ARHGAP44 (Rho GTPase activating protein 44)
- FBRSL1 (fibrosin like 1)
- RPGRIP1L (RPGRIP1 like)
- POF1B (POF1B actin binding protein)
- SASH1 (SAM and SH3 domain containing 1)
- EIF4EBP1 (eukaryotic translation initiation factor 4E binding protein 1)
- SLC7A1 (solute carrier family 7 member 1)
- GLMP (glycosylated lysosomal membrane protein)
- SLC7A11 (solute carrier family 7 member 11)
- DGCR2 (DiGeorge syndrome critical region gene 2)
- SESN2 (sestrin 2)
- SYCP1 (synaptonemal complex protein 1)
- SERPINE1 (serpin family E member 1)
- RHOBTB3 (Rho related BTB domain containing 3)
- MT-ND5 (mitochondrially encoded NADH dehydrogenase 5)
- CDKN1A (cyclin dependent kinase inhibitor 1A)
- KLHL18 (kelch like family member 18)
- APLP1 (amyloid beta precursor like protein 1)
- AXL (AXL receptor tyrosine kinase)
- UNC5B (unc-5 netrin receptor B)
- KBTBD8 (kelch repeat and BTB domain containing 8)
- SLC7A5 (solute carrier family 7 member 5)
- SEMA7A (semaphorin 7A (JohnMiltonHagen blood group))
- SDC4 (syndecan 4)
- PAH (phenylalanine hydroxylase)
- CCND3 (cyclin D3)
- ZNF264 (zinc finger protein 264)
- SGCB (sarcoglycan beta)
- LAMB3 (laminin subunit beta 3)
- NPHP4 (nephrocystin 4)
- ZDHHC18 (zDHHC palmitoyltransferase 18)
- MID1IP1 (MID1 interacting protein 1)
- PCK2 (phosphoenolpyruvate carboxykinase 2, mitochondrial)
- AEN (apoptosis enhancing nuclease)
- ADGRG1 (adhesion G protein-coupled receptor G1)
- ASNS (asparagine synthetase (glutamine-hydrolyzing))
- CPEB2 (cytoplasmic polyadenylation element binding protein 2)
- PLIN2 (perilipin 2)
- PSAT1 (phosphoserine aminotransferase 1)
- SLC39A14 (solute carrier family 39 member 14)
- CCN1 (cellular communication network factor 1)
- GATC (glutamyl-tRNA amidotransferase subunit C)
- TSPAN3 (tetraspanin 3)
- JUN (Jun proto-oncogene, AP-1 transcription factor subunit)
- MAP1LC3B2 (microtubule associated protein 1 light chain 3 beta 2)
- BACH2 (BACH transcriptional regulator 2)
- PIP4P2 (phosphatidylinositol-4,5-bisphosphate 4-phosphatase 2)
- UBE2S (ubiquitin conjugating enzyme E2 S)
- FTL (ferritin light chain)
- RUBCN (rubicon autophagy regulator)
- NDFIP2 (Nedd4 family interacting protein 2)
- TNFRSF10A (TNF receptor superfamily member 10a)
- SLC1A5 (solute carrier family 1 member 5)
- SLC3A2 (solute carrier family 3 member 2)
- SHCBP1 (SHC binding and spindle associated 1)
- NDUFAB1 (NADH:ubiquinone oxidoreductase subunit AB1)
- ZRSR2 (zinc finger CCCH-type, RNA binding motif and serine/arginine rich 2)
- SMTN (smoothelin)
- DCBLD1 (discoidin, CUB and LCCL domain containing 1)
- ZNF808 (zinc finger protein 808)
- B4GALT5 (beta-1,4-galactosyltransferase 5)
- KRT8 (keratin 8)
- ATF3 (activating transcription factor 3)
- DUSP14 (dual specificity phosphatase 14)
- PIP (prolactin induced protein)
- EIF1AD (eukaryotic translation initiation factor 1A domain containing)
- SELENOM (selenoprotein M)
- CORO2B (coronin 2B)
- CRISPLD2 (cysteine rich secretory protein LCCL domain containing 2)
- ASB1 (ankyrin repeat and SOCS box containing 1)
- SLC39A3 (solute carrier family 39 member 3)
- HLA-E (major histocompatibility complex, class I, E)
- ALOXE3 (arachidonate epidermal lipoxygenase 3)
- RNF126 (ring finger protein 126)
- RIPK4 (receptor interacting serine/threonine kinase 4)
- PPP1R14B (protein phosphatase 1 regulatory inhibitor subunit 14B)
- BSG (basigin (Ok blood group))
- SLC1A4 (solute carrier family 1 member 4)
- FGA (fibrinogen alpha chain)
- SLC38A2 (solute carrier family 38 member 2)
- ITGA1 (integrin subunit alpha 1)
- GLS (glutaminase)
- MFGE8 (milk fat globule EGF and factor V/VIII domain containing)
- ANKS6 (ankyrin repeat and sterile alpha motif domain containing 6)
- IFRD1 (interferon related developmental regulator 1)
- ZFHX4 (zinc finger homeobox 4)
- POMP (proteasome maturation protein)
- SARS1 (seryl-tRNA synthetase 1)
- JPT1 (Jupiter microtubule associated homolog 1)
- CDC42EP3 (CDC42 effector protein 3)
- MICA (MHC class I polypeptide-related sequence A)
- GPT2 (glutamic--pyruvic transaminase 2)
- MAP1B (microtubule associated protein 1B)
- FUT1 (fucosyltransferase 1 (H blood group))
- MFAP3L (microfibril associated protein 3 like)
- NFE2L1 (NFE2 like bZIP transcription factor 1)

Link: https://pubchem.ncbi.nlm.nih.gov/compound/4878
